Organism: Homo sapiens
Source: BioGRID ORCS
Library: TKO (Toronto Knockout) v1 (CRISPRn, knockout, Cas9)
Format: Pool, negative selection
Genes scored: 16935
Analysis: Delta Z scores
Hit criterion: Score.1 (Z-score) >= 2.0
Study: MacLeod G (2019), PMID 30995489

Hits (199):
- RAD9A: Z-score 6.42
- STAG2: Z-score 5.43
- PAXIP1: Z-score 5.07
- CSNK2B: Z-score 4.51
- CBFB: Z-score 4.39
- LIG1: Z-score 4.31
- HROB: Z-score 4.13
- KLF6: Z-score 4.12
- FAAP24 (FA core complex associated protein 24): Z-score 4.12
- PIAS1: Z-score 3.79
- UBXN7: Z-score 3.77
- METAP1 (methionyl aminopeptidase 1): Z-score 3.72
- DCAF7: Z-score 3.67
- ACTR5: Z-score 3.67
- ARID1A: Z-score 3.65
- UBE2A: Z-score 3.65
- MIDEAS (mitotic deacetylase associated SANT domain protein): Z-score 3.59
- KCMF1: Z-score 3.54
- NCOA6: Z-score 3.44
- TTLL6: Z-score 3.4
- EXO1: Z-score 3.36
- ATP6V1A: Z-score 3.27
- INO80: Z-score 3.07
- L3MBTL3 (L3MBTL histone methyl-lysine binding protein 3): Z-score 3.06
- SPATA7: Z-score 3.05
- JAK1 (Janus kinase 1): Z-score 2.98
- BCL2L1: Z-score 2.92
- HTRA3: Z-score 2.9
- ST6GAL1: Z-score 2.88
- USP19: Z-score 2.87
- ZYG11B: Z-score 2.85
- RAD18: Z-score 2.85
- MSL1: Z-score 2.84
- LMTK1: Z-score 2.83
- COL18A1: Z-score 2.83
- PCK1: Z-score 2.81
- CFAP77: Z-score 2.8
- UCMA: Z-score 2.79
- ACADVL (acyl-CoA dehydrogenase very long chain): Z-score 2.79
- FTSJ1: Z-score 2.78
- STK32B: Z-score 2.77
- ATAD5: Z-score 2.75
- FBRS: Z-score 2.75
- A1BG: Z-score 2.75
- SPTLC2: Z-score 2.74
- ASTL: Z-score 2.73
- RAB11FIP4 (RAB11 family interacting protein 4): Z-score 2.71
- ACOD1: Z-score 2.69
- DMXL1: Z-score 2.69
- CNBP: Z-score 2.67
- ECHDC1: Z-score 2.67
- LMO3: Z-score 2.67
- CDON: Z-score 2.66
- CLASRP: Z-score 2.65
- COL4A4 (collagen type IV alpha 4 chain): Z-score 2.63
- SPOP: Z-score 2.63
- UVSSA: Z-score 2.62
- NUMBL: Z-score 2.62
- PI4KB: Z-score 2.62
- CSTF2T: Z-score 2.62
- AOAH: Z-score 2.62
- PTER: Z-score 2.61
- DPEP3: Z-score 2.61
- CKAP2: Z-score 2.61
- INTS10 (integrator complex subunit 10): Z-score 2.6
- MCM9: Z-score 2.6
- PRDX4: Z-score 2.58
- PCK2: Z-score 2.57
- SERPINB13: Z-score 2.52
- KCNQ1: Z-score 2.52
- SSRP1 (structure specific recognition protein 1): Z-score 2.52
- ORC1: Z-score 2.52
- CWC27: Z-score 2.52
- SLA: Z-score 2.5
- E2F1 (E2F transcription factor 1): Z-score 2.49
- KDM6A: Z-score 2.48
- RAF1: Z-score 2.48
- MROH7: Z-score 2.48
- NCOA3: Z-score 2.46
- WSB2: Z-score 2.46
- SUMF1: Z-score 2.46
- ATRNL1: Z-score 2.45
- PATZ1: Z-score 2.44
- PGF: Z-score 2.43
- ACSF2 (acyl-CoA synthetase family member 2): Z-score 2.42
- MORC2 (MORC family CW-type zinc finger 2): Z-score 2.42
- UCK2: Z-score 2.41
- USP34: Z-score 2.41
- GBF1: Z-score 2.4
- TTC39C: Z-score 2.4
- SUN5: Z-score 2.4
- RAB2A (RAB2A, member RAS oncogene family): Z-score 2.4
- FANCA: Z-score 2.4
- YPEL3: Z-score 2.4
- TMEM74B: Z-score 2.4
- MTMR4 (myotubularin related protein 4): Z-score 2.4
- DCLRE1A: Z-score 2.4
- MMP13: Z-score 2.38
- TRIB2: Z-score 2.38
- PGM2L1: Z-score 2.38
- TNS2: Z-score 2.38
- KIAA0930: Z-score 2.37
- NSFL1C: Z-score 2.37
- ICMT: Z-score 2.35
- ECM1: Z-score 2.34
- MAGIX: Z-score 2.33
- ZNF219: Z-score 2.33
- COL4A3: Z-score 2.33
- UFD1: Z-score 2.32
- MAPK13: Z-score 2.31
- TMEM184B: Z-score 2.31
- NINL: Z-score 2.31
- GPS2: Z-score 2.31
- CAPN9: Z-score 2.31
- EFEMP1 (EGF-like fibulin extracellular matrix protein 1): Z-score 2.29
- MGAT4B: Z-score 2.28
- RBBP8: Z-score 2.27
- PAPSS2: Z-score 2.27
- SLC30A5: Z-score 2.25
- SNX22: Z-score 2.25
- ABR: Z-score 2.25
- UBE4B: Z-score 2.23
- SLC1A6: Z-score 2.23
- GPR37L1: Z-score 2.23
- PPP6R3: Z-score 2.22
- SH3BP1 (SH3 domain binding protein 1): Z-score 2.22
- TXNDC17: Z-score 2.21
- FANCM: Z-score 2.21
- NUAK1: Z-score 2.21
- TLR8: Z-score 2.2
- CCDC12: Z-score 2.2
- STX11: Z-score 2.19
- MTBP: Z-score 2.19
- C8orf74: Z-score 2.19
- TBX21: Z-score 2.19
- UBE3C: Z-score 2.19
- CFAP107: Z-score 2.18
- DYNC1LI2: Z-score 2.18
- TP53I13: Z-score 2.18
- WDR26: Z-score 2.17
- TMC6: Z-score 2.17
- MATR3: Z-score 2.17
- PAK3: Z-score 2.17
- IRS1 (insulin receptor substrate 1): Z-score 2.17
- COMT: Z-score 2.17
- NDRG1: Z-score 2.17
- POLK: Z-score 2.17
- ANKRD29: Z-score 2.16
- UGDH: Z-score 2.16
- RPS6KA2: Z-score 2.13
- FAF2 (Fas associated factor family member 2): Z-score 2.12
- RASA3: Z-score 2.12
- CREB3L4 (cAMP responsive element binding protein 3 like 4): Z-score 2.12
- PSMB8: Z-score 2.12
- GPRC5B: Z-score 2.11
- RAMP2: Z-score 2.1
- EPPK1 (epiplakin 1): Z-score 2.1
- TBX6: Z-score 2.1
- GATAD2B: Z-score 2.1
- KRT20 (keratin 20): Z-score 2.1
- TSLIG2: Z-score 2.1
- AGBL2: Z-score 2.1
- SMG1: Z-score 2.09
- RSPO2: Z-score 2.09
- HNRNPAB: Z-score 2.09
- GPRASP3: Z-score 2.09
- ITGB1BP2: Z-score 2.08
- TBC1D30: Z-score 2.08
- INHA (inhibin subunit alpha): Z-score 2.08
- PAQR4: Z-score 2.08
- TBX4: Z-score 2.07
- NT5C: Z-score 2.07
- NFYA: Z-score 2.06
- FERMT2: Z-score 2.06
- DYRK1A: Z-score 2.06
- BICD2: Z-score 2.06
- CCDC82: Z-score 2.05
- PSMG4: Z-score 2.05
- N4BP3: Z-score 2.04
- MAP9: Z-score 2.04
- ZFTRAF1: Z-score 2.03
- TSC1: Z-score 2.03
- MYCT1: Z-score 2.03
- PPP6C: Z-score 2.02
- MUTYH: Z-score 2.02
- C17orf100: Z-score 2.02
- TGFB1I1: Z-score 2.02
- MYBPH (myosin binding protein H): Z-score 2.02
- MXD3 (MAX dimerization protein 3): Z-score 2.02
- ZSCAN2: Z-score 2.02
- PRG4: Z-score 2.02
- ABRA (actin binding Rho activating protein): Z-score 2.01
- KLHDC4: Z-score 2.01
- BSND: Z-score 2.01
- GFOD1 (Gfo/Idh/MocA-like oxidoreductase domain containing 1): Z-score 2
- DSG3: Z-score 2
- ACP6: Z-score 2
- GSTO2 (glutathione S-transferase omega 2): Z-score 2
- CHAF1A (chromatin assembly factor 1 subunit A): Z-score 2

Screen: Increased drug sensitivity in G472NS-Cas9, Temozolomide 20 LD (%Lethal Dose)
Phenotypic readout: cell proliferation|the authors compared Bayes Factor scores from TKOv1 infected glioblastoma cells screened in the presence and absence of sub-lethal doses of TMZ to determine genes that sensitize cells to the drug
Cells: G472NS-Cas9 (Glioblastoma Cell Line)
Setup: Drug Exposure, 14 Doublings, Temozolomide 20 LD (%Lethal Dose)
Phenotype: response to chemicals
